# 18β-Glycyrrhetinic acid_SW 900

Organism: Homo sapiens
Source: Harmonizome dataset Tahoe Therapeutics Tahoe 100M Perturbation Atlas
Set type: drug perturbation
Association: gene-drug perturbation associations by differential expression of gene following drug perturbation
Measurement: gene expression by RNA-seq

18β-Glycyrrhetinic acid perturbation in SW 900 cell line (Tahoe Therapeutics)

Increased expression (100):
MT2A, FTL, NDRG1, AKAP12, DCBLD2, CYP1B1, B2M, ASPH, HSP90AA1, HMGA2, EFNA5, FTH1, RPS6, ITGA2, CDH11, RPL12, OSMR, HIPK2, TMEM156, GLIS3, RPL23, RPS19, RPS12, RPS27, ELL2,
MBNL1, CD55, PLOD2, TFPI, EXT1, ATP2B1, RPLP1, RACK1, RPL9, NPAS2, ENO2, IFITM1, PITPNC1, PLIN2, NR3C1, WSB1, WWTR1, PALLD, CAPN2, BASP1, ERRFI1, AKAP9, ATXN1, CD44, ANGPTL4,
RPL31, RPL37, SMAD3, LGALS1, AREG, ALCAM, ARHGAP5, TPI1, FOXP1, TMEM165, DUSP6, IFITM3, BZW1, PDGFC, EIF1, SEPTIN9, RPL18, RPL37A, LTBP1, ETV1, SVIL, RPL26, VEGFA, AHNAK2, EGFR,
NAMPT, RPL36, PELO, LOXL2, HNRNPH1, ITGA3, RPS26, LIMCH1, TPT1, ST3GAL1, ADAM8, CTNNB1, LOX, ITGA1, AHR, RPL35A, RASSF8, RNF24, ATP2B4, IRS2, RPL35, ENO1, TGFA, NR4A2, CEP350

Decreased expression (100):
- PTGS2 (prostaglandin-endoperoxide synthase 2)
- HSP90B1 (heat shock protein 90 beta family member 1)
- UBC (ubiquitin C)
- HSPA5 (heat shock protein family A (Hsp70) member 5)
- NRG1 (neuregulin 1)
- PTMA (prothymosin alpha)
- P4HB (prolyl 4-hydroxylase subunit beta)
- S100A6 (S100 calcium binding protein A6)
- CANX (calnexin)
- CXCL8 (C-X-C motif chemokine ligand 8)
- CENPF (centromere protein F)
- MCL1 (MCL1 apoptosis regulator, BCL2 family member)
- ACBD3 (acyl-CoA binding domain containing 3)
- SQSTM1 (sequestosome 1)
- PHLDA1 (pleckstrin homology like domain family A member 1)
- CALU (calumenin)
- MYH9 (myosin heavy chain 9)
- SPAG9 (sperm associated antigen 9)
- GBE1 (1,4-alpha-glucan branching enzyme 1)
- PABPC1 (poly(A) binding protein cytoplasmic 1)
- ZFP36L1 (ZFP36 like 1 zinc finger CCCH-type)
- RAB1A (RAB1A, member RAS oncogene family)
- POTEF (POTE ankyrin domain family member F)
- AEBP2 (AE binding protein 2)
- CALR (calreticulin)
- HNRNPA2B1 (heterogeneous nuclear ribonucleoprotein A2/B1)
- NUCKS1 (nuclear casein kinase and cyclin dependent kinase substrate 1)
- VCL (vinculin)
- RHEB (Ras homolog, mTORC1 binding)
- POLR2A (RNA polymerase II subunit A)
- SOX5 (SRY-box transcription factor 5)
- BIRC6 (baculoviral IAP repeat containing 6)
- EIF4A1 (eukaryotic translation initiation factor 4A1)
- GFPT1 (glutamine--fructose-6-phosphate transaminase 1)
- ARL6IP1 (ARL6 interacting reticulophagy regulator 1)
- PDIA3 (protein disulfide isomerase family A member 3)
- GNB1 (G protein subunit beta 1)
- CCNL1 (cyclin L1)
- PSMD14 (proteasome 26S subunit, non-ATPase 14)
- TFG (trafficking from ER to golgi regulator)
- IER3 (immediate early response 3)
- DIAPH3 (diaphanous related formin 3)
- ASPM (assembly factor for spindle microtubules)
- RPS27A (ribosomal protein S27a)
- TM9SF3 (transmembrane 9 superfamily member 3)
- SPDYA (speedy/RINGO cell cycle regulator family member A)
- HLA-B (major histocompatibility complex, class I, B)
- ARID4B (AT-rich interaction domain 4B)
- MKI67 (marker of proliferation Ki-67)
- IRAK3 (interleukin 1 receptor associated kinase 3)
- TOP2A (DNA topoisomerase II alpha)
- TPM4 (tropomyosin 4)
- GALNT2 (polypeptide N-acetylgalactosaminyltransferase 2)
- ACTR2 (actin related protein 2)
- TRA2A (transformer 2 alpha homolog)
- ANKRD11 (ankyrin repeat domain 11)
- ABL2 (ABL proto-oncogene 2, non-receptor tyrosine kinase)
- HDGF (heparin binding growth factor)
- KHDC4 (KH domain containing 4, pre-mRNA splicing factor)
- SCD (stearoyl-CoA desaturase)
- PDXDC1 (pyridoxal dependent decarboxylase domain containing 1)
- PCBP2 (poly(rC) binding protein 2)
- ZMYND8 (zinc finger MYND-type containing 8)
- HSPA9 (heat shock protein family A (Hsp70) member 9)
- RBM25 (RNA binding motif protein 25)
- USP34 (ubiquitin specific peptidase 34)
- ANKHD1 (ankyrin repeat and KH domain containing 1)
- VMP1 (vacuole membrane protein 1)
- MAP1LC3B (microtubule associated protein 1 light chain 3 beta)
- NUP58 (nucleoporin 58)
- EEF2 (eukaryotic translation elongation factor 2)
- AP3B1 (adaptor related protein complex 3 subunit beta 1)
- DHX9 (DExH-box helicase 9)
- GLG1 (golgi glycoprotein 1)
- HILPDA (hypoxia inducible lipid droplet associated)
- EIF2AK3 (eukaryotic translation initiation factor 2 alpha kinase 3)
- KRT81 (keratin 81)
- ASH1L (ASH1 like histone lysine methyltransferase)
- CTSD (cathepsin D)
- CHCHD2 (coiled-coil-helix-coiled-coil-helix domain containing 2)
- FUS (FUS DNA/RNA binding protein)
- DEK (DEK proto-oncogene)
- KAT6B (lysine acetyltransferase 6B)
- PAFAH1B1 (platelet activating factor acetylhydrolase 1b regulatory subunit 1)
- FKBP1A (FKBP prolyl isomerase 1A)
- DNM1L (dynamin 1L)
- COG5 (component of oligomeric golgi complex 5)
- UBE2K (ubiquitin conjugating enzyme E2 K)
- MON2 (MON2 regulator of endosome-to-Golgi trafficking)
- KPNB1 (karyopherin subunit beta 1)
- EPS8 (EGFR pathway substrate 8, signaling adaptor)
- TUBA1B (tubulin alpha 1b)
- HMGA1 (high mobility group AT-hook 1)
- FOSL1 (FOS like 1, AP-1 transcription factor subunit)
- TPM3 (tropomyosin 3)
- ZFAND3 (zinc finger AN1-type containing 3)
- WNK1 (WNK lysine deficient protein kinase 1)
- ADAM17 (ADAM metallopeptidase domain 17)
- HMGCS1 (3-hydroxy-3-methylglutaryl-CoA synthase 1)
- CCT6A (chaperonin containing TCP1 subunit 6A)
